CPC006 U937 6H-BRD-K31342827-12.12
Homo sapiens, Enrichr library LINCS L1000 Chem Pert

Set type: genes differentially expressed after treatment with a drug or compound
Resource: https://clue.io/

Up-regulated or higher (111):
CA12 CADM4 RFPL3 NFATC3 IFT122 MPZL1 NR2E3 KIAA0753 NRSN2 NPR2 KIAA0509 AP1S1 IL16 PRNP P2RY2 PYY MRPL24 DLEC1 KAZALD1 AQP1 CALCRL ACAA2 OAS1 NR0B1 IDH3A
CLPX ARHGAP28 CIZ1 NVL THY1 DBI DNAJC6 IPO7 CARMIL1 ABAT DRD1 HUNK PRAF2 KIR3DL1 CLCN7 HUS1 PROM1 PPFIBP2 ZWILCH PVR RELB ZWINT BTF3P11 TALDO1 KIAA0513
NRP1 NR3C1 SYTL2 OSBPL3 ADAP1 ZNF451 FUT9 NAXD APLNR AKAP8 CENPS DSG2 CBFA2T2 OGFRL1 PLEKHH3 XBP1 NRXN2 COPZ1 ADH5 ALDH3A1 IGF2R COL1A1 PRR14 PPIA LAMP2
MEAK7 RARB DPT CRISP1 WFDC8 YRDC ANKRD26 GUF1 P2RY14 TANC2 PDE4DIP ALDH7A1 NR0B2 TCF12 RBCK1 ITGB4 FAM234B NRTN ZNF407 CA3 ERBB3 ATXN2L BATF HS3ST3A1 B4GALT7
CROCCP3 CYLD GUCY1B2 HNRNPA3 KAT8 DTNB GRM8 PTPRB MAP7D1 NOTCH1 PID1

Down-regulated or lower (63):
- CDK10 (cyclin dependent kinase 10)
- BBLN (bublin coiled coil protein)
- BMP8B (bone morphogenetic protein 8b)
- ATG3 (autophagy related 3)
- CASP6 (caspase 6)
- GATA3 (GATA binding protein 3)
- MELK (maternal embryonic leucine zipper kinase)
- FOXF1 (forkhead box F1)
- LRFN4 (leucine rich repeat and fibronectin type III domain containing 4)
- NQO2 (N-ribosyldihydronicotinamide:quinone dehydrogenase 2)
- CLTB (clathrin light chain B)
- TMEM97 (transmembrane protein 97)
- EPAS1 (endothelial PAS domain protein 1)
- DARS2 (aspartyl-tRNA synthetase 2, mitochondrial)
- LRRC15 (leucine rich repeat containing 15)
- VAT1 (vesicle amine transport 1)
- CAST (calpastatin)
- ZC3H7B (zinc finger CCCH-type containing 7B)
- HEMK1 (HemK methyltransferase 1, mitochondrial release factors N(5)-glutamine)
- CHRNA9 (cholinergic receptor nicotinic alpha 9 subunit)
- GYG2 (glycogenin 2)
- CCR10 (C-C motif chemokine receptor 10)
- AKAP10 (A-kinase anchoring protein 10)
- GMPS (guanosine monophosphate synthase)
- ADAMTS2 (ADAM metallopeptidase with thrombospondin type 1 motif 2)
- KIT (KIT proto-oncogene, receptor tyrosine kinase)
- WASHC5 (WASH complex subunit 5)
- ANGPT2 (angiopoietin 2)
- PPID (peptidylprolyl isomerase D)
- PPP1R14B (protein phosphatase 1 regulatory inhibitor subunit 14B)
- CHD3 (chromodomain helicase DNA binding protein 3)
- PIP4K2B (phosphatidylinositol-5-phosphate 4-kinase type 2 beta)
- NRG1 (neuregulin 1)
- PCM1 (pericentriolar material 1)
- ATXN7L1 (ataxin 7 like 1)
- PLXNA1 (plexin A1)
- ITIH3 (inter-alpha-trypsin inhibitor heavy chain 3)
- BHLHE41 (basic helix-loop-helix family member e41)
- GNAI2 (G protein subunit alpha i2)
- GPR37 (G protein-coupled receptor 37)
- FAM50A (family with sequence similarity 50 member A)
- SIRT3 (sirtuin 3)
- HSPH1 (heat shock protein family H (Hsp110) member 1)
- ATP6V0E1 (ATPase H+ transporting V0 subunit e1)
- EML3 (EMAP like 3)
- SLC3A2 (solute carrier family 3 member 2)
- PPP1R12B (protein phosphatase 1 regulatory subunit 12B)
- KCNF1 (potassium voltage-gated channel modifier subfamily F member 1)
- PPARG (peroxisome proliferator activated receptor gamma)
- SPPL2B (signal peptide peptidase like 2B)
- SOX11 (SRY-box transcription factor 11)
- SPINK2 (serine peptidase inhibitor Kazal type 2)
- CSNK2A1 (casein kinase 2 alpha 1)
- PSMA7 (proteasome 20S subunit alpha 7)
- ARHGAP35 (Rho GTPase activating protein 35)
- SMNDC1 (survival motor neuron domain containing 1)
- BABAM2 (BRISC and BRCA1 A complex member 2)
- EXO5 (exonuclease 5)
- ATP6V1D (ATPase H+ transporting V1 subunit D)
- BOP1 (BOP1 ribosomal biogenesis factor)
- C5 (complement C5)
- IER3 (immediate early response 3)
- IGHM (immunoglobulin heavy constant mu)
